AD-12-YF12_10uM
Homo sapiens, Harmonizome dataset NIBR DRUG-seq U2OS MoA Box Gene Expression Profiles

Dose=10uM, Umbelliferone, Carbonic Anhydrase Type XII Inhibitors;Cyclooxygenase-2 Inhibitors;Carbonic Anhydrase Type IX Inhibitors;Antioxidants targeting CA9, CA12, PTGS2 (Novartis, 5281426)

Link: https://pubchem.ncbi.nlm.nih.gov/compound/5281426
Set type: drug perturbation
Association: gene-drug perturbation associations by differential expression of gene following drug perturbation
Measurement: gene expression by RNA-seq

Increased expression (58):
- ATP6V0B (ATPase H+ transporting V0 subunit b)
- RPL28 (ribosomal protein L28)
- RPL18A (ribosomal protein L18a)
- CRYAB (crystallin alpha B)
- MYL2 (myosin light chain 2)
- GUK1 (guanylate kinase 1)
- ITGB5 (integrin subunit beta 5)
- HDAC5 (histone deacetylase 5)
- PPDPF (pancreatic progenitor cell differentiation and proliferation factor)
- KISS1 (KiSS-1 metastasis suppressor)
- C19orf33 (chromosome 19 open reading frame 33)
- RPL35 (ribosomal protein L35)
- RPS18 (ribosomal protein S18)
- TIMP1 (TIMP metallopeptidase inhibitor 1)
- PTP4A3 (protein tyrosine phosphatase 4A3)
- LSM7 (LSM7 homolog, U6 small nuclear RNA and mRNA degradation associated)
- SAA2 (serum amyloid A2)
- NNMT (nicotinamide N-methyltransferase)
- RPS9 (ribosomal protein S9)
- RPL37A (ribosomal protein L37a)
- FAU (FAU ubiquitin like and ribosomal protein S30 fusion)
- KRT18 (keratin 18)
- RPS19 (ribosomal protein S19)
- UBA52 (ubiquitin A-52 residue ribosomal protein fusion product 1)
- RPS11 (ribosomal protein S11)
- TSTD1 (thiosulfate sulfurtransferase like domain containing 1)
- SSR4 (signal sequence receptor subunit 4)
- RPL13A (ribosomal protein L13a)
- C12orf57 (chromosome 12 open reading frame 57)
- TMEM160 (transmembrane protein 160)
- RPS15 (ribosomal protein S15)
- UBC (ubiquitin C)
- RPL36 (ribosomal protein L36)
- DDOST (dolichyl-diphosphooligosaccharide--protein glycosyltransferase non-catalytic subunit)
- CD63 (CD63 molecule)
- UXT (ubiquitously expressed prefoldin like chaperone)
- RPL10A (ribosomal protein L10a)
- RPS16 (ribosomal protein S16)
- MT2A (metallothionein 2A)
- ARPC1B (actin related protein 2/3 complex subunit 1B)
- MIEN1 (migration and invasion enhancer 1)
- LGALS1 (galectin 1)
- RPL19 (ribosomal protein L19)
- PHPT1 (phosphohistidine phosphatase 1)
- COX5B (cytochrome c oxidase subunit 5B)
- UBB (ubiquitin B)
- RPLP2 (ribosomal protein lateral stalk subunit P2)
- NDUFB7 (NADH:ubiquinone oxidoreductase subunit B7)
- MVP (major vault protein)
- ZNHIT1 (zinc finger HIT-type containing 1)
- CST3 (cystatin C)
- NPC2 (NPC intracellular cholesterol transporter 2)
- SCG5 (secretogranin V)
- APOBEC3B (apolipoprotein B mRNA editing enzyme catalytic subunit 3B)
- ECI1 (enoyl-CoA delta isomerase 1)
- RPL15 (ribosomal protein L15)
- CLEC1B (C-type lectin domain family 1 member B)
- IFITM3 (interferon induced transmembrane protein 3)

Decreased expression (15):
TMSB4X, ELAVL1, CA12, NEFL, KRT75, YBX3, CNDP2, HNRNPAB, TPM1, UBL4A, STX2, S100A10, PREB, MCUR1, VBP1
